Organism: Homo sapiens
Source: Harmonizome dataset Tahoe Therapeutics Tahoe 100M Perturbation Atlas
Set type: drug perturbation
Association: gene-drug perturbation associations by differential expression of gene following drug perturbation
Measurement: gene expression by RNA-seq

Increased expression (100):
GRAMD1B, TXNRD1, TOP2A, TM4SF1, HSPA8, MCL1, MKI67, PPP3CA, SPTBN1, CENPF, EEF1A1, RPL3, PTP4A1, RAD21, MIS18BP1, TPM3, TPX2, FTH1, WDR43, HLA-B, RPL4, NCEH1, NUP58, DLGAP5, SLC38A2,
CYP24A1, USP3, RTN4, SRRM2, NCAPD2, RFWD3, YWHAQ, RPL31, AURKA, SNRNP200, XRCC6, RRM2, POLR2A, CALU, CXCL8, DGKD, TRA2B, ARL5B, KIF5B, HDGF, TAF15, ATP5F1B, CENPE, BCLAF1, ADAM17,
HLA-A, CASC3, SLC25A3, ANLN, CKAP5, ACTR2, CCNL1, KPNB1, EEF2, ENO1, KIF23, MORF4L1, MT1F, CYP1B1, XPO1, FAM168A, PM20D1, DHX15, ANP32B, BIRC2, ADAR, EIF3L, ITGB5, HLA-E, RBM39,
NNMT, EIF4B, IQGAP3, PRRC2A, TFG, ARHGAP11A, NUMA1, FLOT1, HIF1A, ANKRD28, FGA, GORASP2, TCIM, SCAF8, NUP153, STARD4, SPIRE1, PPP1R15A, SHC1, GOLPH3, HNRNPH3, CAMTA1, HSPA9, TMEM214, TNPO1

Decreased expression (100):
- ROBO2 (roundabout guidance receptor 2)
- PDE4D (phosphodiesterase 4D)
- FTL (ferritin light chain)
- TMSB10 (thymosin beta 10)
- GAPDH (glyceraldehyde-3-phosphate dehydrogenase)
- HSP90AA1 (heat shock protein 90 alpha family class A member 1)
- THSD4 (thrombospondin type 1 domain containing 4)
- HSPA5 (heat shock protein family A (Hsp70) member 5)
- BASP1 (brain abundant membrane attached signal protein 1)
- FMNL2 (formin like 2)
- PLOD2 (procollagen-lysine,2-oxoglutarate 5-dioxygenase 2)
- DST (dystonin)
- FNDC3B (fibronectin type III domain containing 3B)
- DOCK4 (dedicator of cytokinesis 4)
- SAMD4A (sterile alpha motif domain containing 4A)
- NFAT5 (nuclear factor of activated T cells 5)
- HNRNPC (heterogeneous nuclear ribonucleoprotein C)
- EGFR (epidermal growth factor receptor)
- ARHGAP26 (Rho GTPase activating protein 26)
- FLNB (filamin B)
- NEGR1 (neuronal growth regulator 1)
- SHANK2 (SH3 and multiple ankyrin repeat domains 2)
- PITPNC1 (phosphatidylinositol transfer protein cytoplasmic 1)
- PHLDB2 (pleckstrin homology like domain family B member 2)
- RPL23 (ribosomal protein L23)
- MT2A (metallothionein 2A)
- SMOC1 (SPARC related modular calcium binding 1)
- ERO1A (endoplasmic reticulum oxidoreductase 1 alpha)
- AGAP1 (ArfGAP with GTPase domain, ankyrin repeat and PH domain 1)
- IGFBP3 (insulin like growth factor binding protein 3)
- AHNAK (AHNAK nucleoprotein)
- ACTG1 (actin gamma 1)
- TRIO (trio Rho guanine nucleotide exchange factor)
- IMMP2L (inner mitochondrial membrane peptidase subunit 2)
- KCNMA1 (potassium calcium-activated channel subfamily M alpha 1)
- PARD3 (par-3 family cell polarity regulator)
- S100A6 (S100 calcium binding protein A6)
- RPL36 (ribosomal protein L36)
- RPS21 (ribosomal protein S21)
- ZSWIM6 (zinc finger SWIM-type containing 6)
- PABPC1 (poly(A) binding protein cytoplasmic 1)
- TFPI2 (tissue factor pathway inhibitor 2)
- EXT1 (exostosin glycosyltransferase 1)
- CMIP (c-Maf inducing protein)
- HERC4 (HECT and RLD domain containing E3 ubiquitin protein ligase 4)
- UTRN (utrophin)
- ASAP1 (ArfGAP with SH3 domain, ankyrin repeat and PH domain 1)
- CRIM1 (cysteine rich transmembrane BMP regulator 1)
- MAML3 (mastermind like transcriptional coactivator 3)
- IER3 (immediate early response 3)
- RPS19 (ribosomal protein S19)
- PFN1 (profilin 1)
- SLC35F3 (solute carrier family 35 member F3)
- ARHGEF28 (Rho guanine nucleotide exchange factor 28)
- EFNA5 (ephrin A5)
- HSP90B1 (heat shock protein 90 beta family member 1)
- RPS4Y1 (ribosomal protein S4 Y-linked 1)
- TPM1 (tropomyosin 1)
- RPL18 (ribosomal protein L18)
- ZBTB20 (zinc finger and BTB domain containing 20)
- EHBP1 (EH domain binding protein 1)
- GBE1 (1,4-alpha-glucan branching enzyme 1)
- RPLP1 (ribosomal protein lateral stalk subunit P1)
- SVIL (supervillin)
- KYNU (kynureninase)
- CUX1 (cut like homeobox 1)
- CAVIN1 (caveolae associated protein 1)
- ELL2 (elongation factor for RNA polymerase II 2)
- INTS6 (integrator complex subunit 6)
- LPP (LIM domain containing preferred translocation partner in lipoma)
- ASPH (aspartate beta-hydroxylase)
- RAB7A (RAB7A, member RAS oncogene family)
- ARIH1 (ariadne RBR E3 ubiquitin protein ligase 1)
- RPL19 (ribosomal protein L19)
- NPAS2 (neuronal PAS domain protein 2)
- RPL8 (ribosomal protein L8)
- MKLN1 (muskelin 1)
- GLIS3 (GLIS family zinc finger 3)
- PTPRJ (protein tyrosine phosphatase receptor type J)
- GNAS (GNAS complex locus)
- SUPT3H (SPT3 homolog, SAGA and STAGA complex component)
- RPS27A (ribosomal protein S27a)
- ASH1L (ASH1 like histone lysine methyltransferase)
- NEBL (nebulette)
- MYOF (myoferlin)
- TEAD1 (TEA domain transcription factor 1)
- SERF2 (small EDRK-rich factor 2)
- ATP5F1E (ATP synthase F1 subunit epsilon)
- CYTH1 (cytohesin 1)
- ASAP2 (ArfGAP with SH3 domain, ankyrin repeat and PH domain 2)
- PTPRG (protein tyrosine phosphatase receptor type G)
- MYO1E (myosin IE)
- SPDYA (speedy/RINGO cell cycle regulator family member A)
- CTBP2 (C-terminal binding protein 2)
- SLC5A3 (solute carrier family 5 member 3)
- CDH4 (cadherin 4)
- MACF1 (microtubule actin crosslinking factor 1)
- EPAS1 (endothelial PAS domain protein 1)
- MGAT5 (alpha-1,6-mannosylglycoprotein 6-beta-N-acetylglucosaminyltransferase)
- BICC1 (BicC family RNA binding protein 1)

Set: Dimethyl fumarate_NCI-H2030
Dimethyl fumarate perturbation in NCI-H2030 cell line (Tahoe Therapeutics)
